Gene set: Almonertinib (mesylate)_A498
Species: Homo sapiens
Database: Harmonizome dataset Tahoe Therapeutics Tahoe 100M Perturbation Atlas
Description: Almonertinib (mesylate) perturbation in A498 cell line (Tahoe Therapeutics)
Set type: drug perturbation
Association: gene-drug perturbation associations by differential expression of gene following drug perturbation
Measurement: gene expression by RNA-seq

Increased expression (100):
MYH9, IGFBP3, FRMD4A, KCNMA1, SERPINE1, NAV2, SPTBN1, RPL26, MSN, MT2A, IGFN1, RPS8, RPL23, PPP1R15A, CALR, ANKRD11, RPL37A, HNRNPA2B1, TPM3, DDIT4, SEPTIN9, RPS13, G0S2, RND3, HNRNPA1,
RPL13A, NDRG1, IRS2, FMNL2, TRIO, RPLP2, NAP1L1, HDGF, P4HB, RPL3, RPL7A, RPL5, KLF7, TPT1, RPL37, CADM1, FLNA, VEGFA, ZMIZ1, PABPC1, PPP1R15B, CALU, PTMA, HNRNPU, AGAP1,
PLEC, RPL7, KMT2C, SET, MKNK2, EEF1A1, RPS3, PAX8, LRRC59, TNIP1, EEF1G, ZFAND3, RPS19, RPS2, CAMTA1, RPS27, LMNA, ARRDC3, RPS21, HMGA1, LAMC1, COL5A1, TM9SF2, DNAJC5, XPO6,
SND1, RPL18, MYL6, CELF1, ADGRG1, GOLGA4, ITPR3, RPS12, HLA-B, NACA, KDM6A, RPL36A, VASP, RPL9, ITCH, RB1CC1, RPS17, RPL35, CHMP4B, RPS7, WDR43, ATP13A3, GIGYF2, LIMS1, RPS15A

Decreased expression (100):
- CXCL8 (C-X-C motif chemokine ligand 8)
- ASPH (aspartate beta-hydroxylase)
- CD44 (CD44 molecule (IN blood group))
- FTL (ferritin light chain)
- TXNRD1 (thioredoxin reductase 1)
- GLIS3 (GLIS family zinc finger 3)
- CSF1 (colony stimulating factor 1)
- FTH1 (ferritin heavy chain 1)
- YWHAZ (tyrosine 3-monooxygenase/tryptophan 5-monooxygenase activation protein zeta)
- TFPI (tissue factor pathway inhibitor)
- GAPDH (glyceraldehyde-3-phosphate dehydrogenase)
- MX1 (MX dynamin like GTPase 1)
- PARP14 (poly(ADP-ribose) polymerase family member 14)
- EXT1 (exostosin glycosyltransferase 1)
- VCL (vinculin)
- MAP1B (microtubule associated protein 1B)
- VIM (vimentin)
- SLC7A11 (solute carrier family 7 member 11)
- PLOD2 (procollagen-lysine,2-oxoglutarate 5-dioxygenase 2)
- NFE2L2 (NFE2 like bZIP transcription factor 2)
- VCAM1 (vascular cell adhesion molecule 1)
- RIGI (RNA sensor RIG-I)
- CA12 (carbonic anhydrase 12)
- STAT1 (signal transducer and activator of transcription 1)
- OSMR (oncostatin M receptor)
- TMSB10 (thymosin beta 10)
- PLIN2 (perilipin 2)
- CP (ceruloplasmin)
- TSHZ2 (teashirt zinc finger homeobox 2)
- ZFP36L1 (ZFP36 like 1 zinc finger CCCH-type)
- ATP1B1 (ATPase Na+/K+ transporting subunit beta 1)
- JUN (Jun proto-oncogene, AP-1 transcription factor subunit)
- KYNU (kynureninase)
- RNF213 (ring finger protein 213)
- PALLD (palladin, cytoskeletal associated protein)
- SP100 (SP100 nuclear body protein)
- LOC112694756 (uncharaterized LOC112694756)
- ANXA2 (annexin A2)
- BIRC3 (baculoviral IAP repeat containing 3)
- PKM (pyruvate kinase M1/2)
- PDIA3 (protein disulfide isomerase family A member 3)
- ITGB1 (integrin subunit beta 1)
- ZSWIM6 (zinc finger SWIM-type containing 6)
- UBC (ubiquitin C)
- RAB2A (RAB2A, member RAS oncogene family)
- VDAC1 (voltage dependent anion channel 1)
- PDLIM5 (PDZ and LIM domain 5)
- ZBTB20 (zinc finger and BTB domain containing 20)
- EPS8 (EGFR pathway substrate 8, signaling adaptor)
- FNDC3B (fibronectin type III domain containing 3B)
- ITGAV (integrin subunit alpha V)
- RTN4 (reticulon 4)
- AKR1B1 (aldo-keto reductase family 1 member B)
- EIF2AK2 (eukaryotic translation initiation factor 2 alpha kinase 2)
- UGCG (UDP-glucose ceramide glucosyltransferase)
- STK17A (serine/threonine kinase 17a)
- NRP2 (neuropilin 2)
- NAMPT (nicotinamide phosphoribosyltransferase)
- RPLP0 (ribosomal protein lateral stalk subunit P0)
- IFI16 (interferon gamma inducible protein 16)
- PLK2 (polo like kinase 2)
- PDE4D (phosphodiesterase 4D)
- TUBA1B (tubulin alpha 1b)
- RRBP1 (ribosome binding protein 1)
- HSPA5 (heat shock protein family A (Hsp70) member 5)
- DCBLD2 (discoidin, CUB and LCCL domain containing 2)
- TOP2A (DNA topoisomerase II alpha)
- PLSCR1 (phospholipid scramblase 1)
- TBL1XR1 (TBL1X/Y related 1)
- PBX1 (PBX homeobox 1)
- SETX (senataxin)
- LITAF (lipopolysaccharide induced TNF factor)
- COPB1 (coat protein complex I subunit beta 1)
- HSPD1 (heat shock protein family D (Hsp60) member 1)
- GCLM (glutamate-cysteine ligase modifier subunit)
- CDK6 (cyclin dependent kinase 6)
- PTBP3 (polypyrimidine tract binding protein 3)
- CBX3 (chromobox 3)
- TKT (transketolase)
- ARL6IP1 (ARL6 interacting reticulophagy regulator 1)
- CRIM1 (cysteine rich transmembrane BMP regulator 1)
- ITM2B (integral membrane protein 2B)
- CREB5 (cAMP responsive element binding protein 5)
- SEC31A (SEC31 homolog A, COPII component)
- TRAM1 (translocation associated membrane protein 1)
- IFIT2 (interferon induced protein with tetratricopeptide repeats 2)
- NR3C1 (nuclear receptor subfamily 3 group C member 1)
- MARCKS (myristoylated alanine rich protein kinase C substrate)
- ARF1 (ARF GTPase 1)
- IFIT3 (interferon induced protein with tetratricopeptide repeats 3)
- GNAS (GNAS complex locus)
- ALCAM (activated leukocyte cell adhesion molecule)
- EIF2AK1 (eukaryotic translation initiation factor 2 alpha kinase 1)
- OAS2 (2'-5'-oligoadenylate synthetase 2)
- XAF1 (XIAP associated factor 1)
- ATP5F1B (ATP synthase F1 subunit beta)
- TMEM263 (transmembrane protein 263)
- CCT4 (chaperonin containing TCP1 subunit 4)
- ARPC5 (actin related protein 2/3 complex subunit 5)
- IRF2BP2 (interferon regulatory factor 2 binding protein 2)
